Organism: Homo sapiens
Source: Enrichr library LINCS L1000 Chem Pert Consensus Sigs
Set type: genes differentially expressed after treatment with a drug or compound
Resource: https://maayanlab.cloud/sigcom-lincs/#/Download

Up-regulated or higher (243):
ACP6 ACTC1 ACTG2 ADH1B ADIPOQ ADRB2 AK4 ANGPT1 ANXA10 ANXA3 ANXA5 AP1S2 APOD AQP1 ARG1 ATP1A2 ATP2B4 AZGP1 BAG3 BIN1 BLNK BMP4 BSPRY CALML3 CAP2
CAVIN1 CCNB1IP1 CD200 CD300A CD34 CD36 CD52 CD69 CEACAM1 CEACAM8 CERK CGA CHRDL1 CHRM3 CLC CNN1 CNPY3 COBLL1 COL17A1 COL4A6 COX7B CREB1 CRISP3 CRYAB CRYBG1
CSRP2 CUEDC1 CUL1 CUX2 CX3CL1 CX3CR1 CYTH4 CYTL1 DACH1 DEFA4 DENND5A DES DFFB DKK1 DOK5 DPP4 DPYSL2 DSP DUSP3 ECM1 EEF1D EIF1AY EIF3D EIF3E EIF3H
ELN ENC1 EPN2 ERC1 ESRP1 F12 FABP4 FABP7 FAM107A FCER1A FCN1 FHL1 FLNA FOXF1 FSD1 FXYD6 G0S2 G3BP1 GABRP GAD1 GH1 GPM6B GPSM2 GUCY1A1 HERC5
HINT1 HIP1 HMG20B HPGD HPRT1 HSD17B2 HTR2B IFI44L IFIT1 IFIT3 IKZF1 IL33 INPP5F IPO7 IQGAP2 ITGAM KANK1 KAT2B KCNMB1 KDM3A KDM5D KIAA0753 KLF5 KLK11 KRT14
KRT5 LMO4 LPL LSP1 LSR LTF LYN MBP MCTP1 MECOM MEIS2 MGLL MN1 MOXD1 MTCL1 MYBPC1 MYL2 MYO1F NAV2 NKX3-1 NPM1 NRCAM OAS2 ODAM OXTR
PAK1 PCOLCE2 PDE4DIP PERP PFKL PITX1 PLCB1 PLIN1 PLPP3 PPP1R3C PRELP PROM1 PRR7 PTN PTP4A3 PUF60 PYGM RAD23A RBM34 RBP4 RBPMS RC3H2 RGS10 RNASE3 RPL14
RPL26 RPL26L1 RPL36 RPL5 RPS4Y1 RPS6KA3 RSL1D1 S100A8 SCRG1 SCUBE2 SCYL3 SERPINB2 SERPINB5 SGSM2 SH3TC1 SLC15A2 SLC25A46 SLC35F2 SLC5A6 SLC7A1 SLCO4A1 SLIT2 SLN SORBS1 SOX9
SPATS2L SPINK1 SPINK2 SPINK5 SPOCK1 SPRED2 SPRY2 SRC SRPX STK10 STXBP2 SULT1C2 SYNM TAGLN2 TCN1 TEX10 TFF1 TFF2 TFPI TGFB3 TGFBR2 THBS4 TIMP4 TM4SF4 TMC5
TMEM11 TMSB15A TNIP1 TPBG TPSAB1 TPSB2 TRIM29 TRIP6 TRPS1 UGCG UQCRB VEZF1 VSIG4 WFDC1 WWC1 ZHX2 ZIC1 ZNF589

Down-regulated or lower (245):
GCLM SFRP4 PARM1 P3H2 CNDP2 POU2AF1 IGLL1 CFAP20 PLAAT3 GALC CHN2 GPA33 IARS2 NUP85 TMX4 SLC20A1 CITED2 ALDH9A1 SELENOP TMT1A CHST1 POLG2 PEG3 ASS1 PFN2
WWOX AKR1B10 RBM6 SIK1 NUPR1 FABP6 FOSB MAGEA3 FUCA1 MAB21L2 MAOA PAEP ESYT1 ORC1 ZNF331 C1S CST6 ANOS1 EIF2AK1 CLIC4 DHCR24 GALNT2 NINL MT1M TMEM176A
ISLR EPB41L4B RFNG MUC4 PER1 CD3D CXCL13 LIMCH1 MMP13 SLC39A8 CKB HSPA2 EXT1 NTS TAX1BP3 MCOLN1 CFTR KCNJ2 CLDN10 AIM2 SCGB1A1 CYP26B1 BANK1 KRT81 CDH3
DNAJC6 FADS3 CLCA4 TNFAIP3 S100A2 SERPING1 CFI MUC2 FOXO1 ZNF217 ADIRF CDKN1A PCSK1 PMP22 ITK UGT2B17 BID NUP153 HOXC6 CALR MMP10 MT1E BIK ABCA3 ZG16
FTH1 PLAU PLAT PLAAT4 RUFY3 STEAP3 XK IL1R1 TMEM176B PSMB3 GOLGA8A CCL18 MKNK2 ADAM10 MMP9 WT1 CACNA2D2 DEFA6 MT1G CD27 TSC22D1 ARHGDIB FAM13A CD46 SERPINA5
REG1B MT2A KRT7 BTG2 PLS3 SPON1 EPHX1 C2 TFRC SHC1 SCNN1A OSR2 CD1A LY75 ZBTB35 NR4A2 GALNT1 NLGN4X LAMP3 GCH1 JAG1 CXCL9 RARRES1 RXYLT1 UCHL1
CP CSTA CR2 MAGEA6 CYB5A RAPGEF5 MFSD1 EPHB2 NR2F6 RUNX3 DIO1 FADS2 CDKN1C VLDLR SOCS1 COL11A1 MMP11 ELOVL5 NDNF STAR CCL13 NNMT HSPA8 PCGF2 GPR137B
HMGB3 RARRES2 CD40 BPIFA1 AKR1B1 LEFTY1 HACD3 GDF15 ADAMDEC1 DNAJC12 PIEZO1 WFDC2 NVL KCNK3 CCN1 DDX24 MAP4K4 SIDT2 TPPP3 PNMA8A ITFG1 IL32 RBP1 ACOT7 ALDH1A1
SELENBP1 IGFBP2 FKBP1B MS4A1 CDC20 MT1X MT1HL1 CCNB1 KLHL21 VEGFA DRC9 SLC31A2 DAD1 MLF1 ZSCAN18 PLEKHB2 SERPINB9 RAI14 STS KAZN SNX13 MSLN CD22 EDEM1 VCAM1
CXCL1 CDKN2C ACKR3 TFPI2 SGK1 CD55 DLK1 ANPEP LTBP2 DMXL2 GSR SAP30 SLC30A1 TRIM2 FDXR COL6A3 ITGAV RRAD SLCO3A1 MOCOS

Gene list: YL-52
